CPC003 PC3 24H-econazole nitrate-10.0
Homo sapiens, Enrichr library LINCS L1000 Chem Pert

Set type: genes differentially expressed after treatment with a drug or compound
Resource: https://clue.io/

Up-regulated or higher (27):
- ABAT (4-aminobutyrate aminotransferase)
- ABHD2 (abhydrolase domain containing 2, acylglycerol lipase)
- ADH5 (alcohol dehydrogenase 5 (class III), chi polypeptide)
- AP1M2 (adaptor related protein complex 1 subunit mu 2)
- APOC4 (apolipoprotein C4)
- ASGR2 (asialoglycoprotein receptor 2)
- ASRGL1 (asparaginase and isoaspartyl peptidase 1)
- ATP2A3 (ATPase sarcoplasmic/endoplasmic reticulum Ca2+ transporting 3)
- BRCA2 (BRCA2 DNA repair associated)
- CCR9 (C-C motif chemokine receptor 9)
- CDH3 (cadherin 3)
- CDHR1 (cadherin related family member 1)
- CREB1 (cAMP responsive element binding protein 1)
- CROCC (ciliary rootlet coiled-coil, rootletin)
- CTRB2 (chymotrypsinogen B2)
- DCLK1 (doublecortin like kinase 1)
- DHRS12 (dehydrogenase/reductase 12)
- DPT (dermatopontin)
- ELK4 (ETS transcription factor ELK4)
- ESR1 (estrogen receptor 1)
- FBXO9 (F-box protein 9)
- FUT1 (fucosyltransferase 1 (H blood group))
- GAPDH (glyceraldehyde-3-phosphate dehydrogenase)
- GRID2 (glutamate ionotropic receptor delta type subunit 2)
- GRM4 (glutamate metabotropic receptor 4)
- PRKAR1B (protein kinase cAMP-dependent type I regulatory subunit beta)
- VAV3 (vav guanine nucleotide exchange factor 3)

Down-regulated or lower (15):
- ACSL5 (acyl-CoA synthetase long chain family member 5)
- DPF2 (double PHD fingers 2)
- ITCH (itchy E3 ubiquitin protein ligase)
- NPEPL1 (aminopeptidase like 1)
- PDE4DIP (phosphodiesterase 4D interacting protein)
- PGAM1 (phosphoglycerate mutase 1)
- PKLR (pyruvate kinase L/R)
- REEP4 (receptor accessory protein 4)
- RPA1 (replication protein A1)
- RREB1 (ras responsive element binding protein 1)
- SOX11 (SRY-box transcription factor 11)
- TCF12 (transcription factor 12)
- ZNF783 (zinc finger protein 783)
- ZNHIT2 (zinc finger HIT-type containing 2)
- ZNHIT6 (zinc finger HIT-type containing 6)
